Organism: Homo sapiens
Source: DSigDB
Evidence: expression signature from Connectivity Map microarrays

Down in HL60 cells (13):
- CCNB1 (cyclin B1)
- CDC20 (cell division cycle 20)
- CENPA (centromere protein A)
- CENPE (centromere protein E)
- COG5 (component of oligomeric golgi complex 5)
- DLGAP5 (DLG associated protein 5)
- DMP1 (dentin matrix acidic phosphoprotein 1)
- GTSE1 (G2 and S-phase expressed 1)
- KIF20A (kinesin family member 20A)
- MUC5B (mucin 5B, oligomeric mucus/gel-forming)
- PLK1 (polo like kinase 1)
- PSRC1 (proline and serine rich coiled-coil 1)
- SLC35F6 (solute carrier family 35 member F6)

Up in HL60 cells (13):
AP2B1, APP, CCNE2, CD46, COPA, NCKAP1L, PRKAR1A, PTER, RAC3, SCD, SEC14L1, SLC16A3, ZDHHC17

Down in MCF7 cells (7):
- NPIPB4 (nuclear pore complex interacting protein family member B4)
- NPIPB3 (nuclear pore complex interacting protein family member B3)
- TRMT2B (tRNA methyltransferase 2B)
- NPIPB11 (nuclear pore complex interacting protein family member B11)
- LOC613037
- ZNF652 (zinc finger protein 652)
- NPIPB5 (nuclear pore complex interacting protein family member B5)

Up in MCF7 cells (4):
- SLC35E2A (solute carrier family 35 member E2A (pseudogene))
- RCC1 (regulator of chromosome condensation 1)
- AP1S1 (adaptor related protein complex 1 subunit sigma 1)
- PIP5K1A (phosphatidylinositol-4-phosphate 5-kinase type 1 alpha)

Compound: naproxen
